# LJP005 HS578T 24H-NVP-AUY922-0.12

Organism: Homo sapiens
Source: Enrichr library LINCS L1000 Chem Pert
Set type: genes differentially expressed after treatment with a drug or compound
Resource: https://clue.io/

Up-regulated or higher (75):
ACSL3, ADI1, AMFR, ASPN, ATP9A, AURKA, AZU1, C3, CADM1, CCNB2, CCNG1, CDK19, CHI3L1, CLIC5, CLU, COBLL1, CRYAB, CRYZ, DCN, DNAJB1, EMP2, EPHA3, EPHX1, FBLN1, GPM6B,
GPX3, HP, HSP90AB1, HSPA1A, HSPA8, HSPD1, HSPH1, IGFBP5, IGL, IRX5, JMJD6, LCN2, LUM, MAOB, MAP1A, MFAP5, MLXIP, MXRA7, NEBL, NME4, NOTCH3, NR4A2, NUSAP1, ORM1, PCBD1,
PIK3R3, PNKP, PTCH1, PTOV1, RBKS, RGS2, S100A8, SELENOP, SEPTIN6, SERPINA3, SERPINA5, SFRP1, SOD2, SPR, TMEM97, TRIM28, TRPS1, TSPAN13, TXNIP, UBE2C, UCP2, WFS1, YKT6, YPEL5, ZMYND8

Down-regulated or lower (64):
- ACLY (ATP citrate lyase)
- ADO (2-aminoethanethiol dioxygenase)
- ALDH1A1 (aldehyde dehydrogenase 1 family member A1)
- ALDH1A3 (aldehyde dehydrogenase 1 family member A3)
- ANPEP (alanyl aminopeptidase, membrane)
- AXL (AXL receptor tyrosine kinase)
- CCDC85B (coiled-coil domain containing 85B)
- CCN1 (cellular communication network factor 1)
- CCND1 (cyclin D1)
- CHSY1 (chondroitin sulfate synthase 1)
- CLEC7A (C-type lectin domain containing 7A)
- COA3 (cytochrome c oxidase assembly factor 3)
- CYTH1 (cytohesin 1)
- DLC1 (DLC1 Rho GTPase activating protein)
- EIF5A (eukaryotic translation initiation factor 5A)
- EPHA2 (EPH receptor A2)
- ETV5 (ETS variant transcription factor 5)
- FHL2 (four and a half LIM domains 2)
- FOSL1 (FOS like 1, AP-1 transcription factor subunit)
- GABRE (gamma-aminobutyric acid type A receptor subunit epsilon)
- GALE (UDP-galactose-4-epimerase)
- GDF15 (growth differentiation factor 15)
- GEM (GTP binding protein overexpressed in skeletal muscle)
- GREM1 (gremlin 1, DAN family BMP antagonist)
- ID1 (inhibitor of DNA binding 1)
- IER2 (immediate early response 2)
- IER3 (immediate early response 3)
- IGFBP2 (insulin like growth factor binding protein 2)
- INHBA (inhibin subunit beta A)
- KLF10 (KLF transcription factor 10)
- KLF4 (KLF transcription factor 4)
- LAPTM4B (lysosomal protein transmembrane 4 beta)
- MAP1B (microtubule associated protein 1B)
- MTSS1 (MTSS I-BAR domain containing 1)
- MYC (MYC proto-oncogene, bHLH transcription factor)
- MYO10 (myosin X)
- PHLDA1 (pleckstrin homology like domain family A member 1)
- PHLDA2 (pleckstrin homology like domain family A member 2)
- PLAU (plasminogen activator, urokinase)
- PNP (purine nucleoside phosphorylase)
- POLE2 (DNA polymerase epsilon 2, accessory subunit)
- PRSS3 (serine protease 3)
- REG1A (regenerating family member 1 alpha)
- RFC2 (replication factor C subunit 2)
- RGS4 (regulator of G protein signaling 4)
- RRS1 (regulator of ribosome synthesis 1)
- SDC4 (syndecan 4)
- SERPINE1 (serpin family E member 1)
- SERPINE2 (serpin family E member 2)
- SERPINI1 (serpin family I member 1)
- SLC16A3 (solute carrier family 16 member 3)
- SLC20A1 (solute carrier family 20 member 1)
- SMURF2 (SMAD specific E3 ubiquitin protein ligase 2)
- SOX9 (SRY-box transcription factor 9)
- SPRY4 (sprouty RTK signaling antagonist 4)
- STX1A (syntaxin 1A)
- THBS1 (thrombospondin 1)
- TIPARP (TCDD inducible poly(ADP-ribose) polymerase)
- TLR4 (toll like receptor 4)
- TNFRSF12A (TNF receptor superfamily member 12A)
- TPM1 (tropomyosin 1)
- TSPAN4 (tetraspanin 4)
- VCL (vinculin)
- YWHAE (tyrosine 3-monooxygenase/tryptophan 5-monooxygenase activation protein epsilon)
